Organism: Homo sapiens
Source: Harmonizome dataset NIBR DRUG-seq U2OS MoA Box Gene Expression Profiles
Set type: drug perturbation
Association: gene-drug perturbation associations by differential expression of gene following drug perturbation
Measurement: gene expression by RNA-seq

Increased expression (1):
- RPL31 (ribosomal protein L31)

Set: AF-19-OG56_1uM
Dose=1uM, N-(4-((4-(Cyclopentanecarbonyl)piperazin-1-yl)sulfonyl)phenyl)acrylamide, Tissue transglutaminase inhibitor targeting TGM2 (Novartis, 52938669)
Link: https://pubchem.ncbi.nlm.nih.gov/compound/52938669
